Genes Down-Regulated In The Cortex Of zQ175 Neo- Mice Vs WT GSE123657
Mus musculus, Enrichr library HDSigDB Mouse 2021

Study: GSE123657
Set type: gene signatures collected for Huntington's disease research
Resource: https://www.hdinhd.org/

Genes (571):
Abi3bp, Nol4l, Ptprz1, Vti1b, Disp3, Stard8, Crhbp, Prkca, St8sia2, Diras2, Pde7b, Susd2, Atp2a2, Plk5, Tamalin, Fstl4, Nrcam, Ptprg, Tspan11, Atp1b3, Tmem128, Adam33, Fam43a, Esrrb, Arr3,
Fgfr2, Smad7, Medag, Epb41l5, Loxl2, Tuba4a, Map3k14, Sorcs3, Arpp19, Atp2b2, Ccn2, Dnajb5, Syt7, Snai3, Arhgef15, Kctd1, Mical2, Lratd1, Rbp4, Penk, Npy, Spcs3, Wnt10b, Fst, Rfc5,
Lepr, Rab40b, Rasgrp1, Stard4, Pak1, Cnksr2, Farp1, Prkcb, Cd6, Inhba, Adarb1, Slc28a1, Inf2, Cinp, Krtcap3, Cbln4, Acot11, Ldhb, Fam53b, Ubtf, Sema7a, Agmat, Id2, Pstpip1, Arhgap42,
Gpr26, Ap1s1, Metrnl, Obscn, Nrep, Plekha2, Erc2, Rbm20, Gpr55, Oga, Slc17a7, Nell1, Rasgef1b, Pradc1, Slc4a4, Ddn, Gpd1, Sipa1l1, Bnip5, Tbc1d2, Hjv, Nbl1, Wnt7b, Klf10, Adam23,
Tmem231, Snap25, Tmtc1, Ttyh1, Septin5, Saraf, Aspg, Nos1ap, Pde5a, Erfe, Ifitm2, Acta1, Sphk1, Syt13, Sh3bgrl2, Vdr, Dusp18, Rasd2, Slc24a2, Herc6, Gpr83, Gask1b, Doc2a, R3hdm1, Jcad,
Tlcd4, Mvd, H2az2, Camk2n1, Kash5, Tns4, Ppp1r3c, Fgfrl1, Camk2a, Rubcnl, Dnajc21, Rtn4rl1, Chn1, Pcsk9, Adamtsl2, Elmo2, Plekho2, Htr6, L3mbtl1, Dlgap1, Gsg1l, Heyl, Lynx1, Kcnq5, Abr,
Rasd1, Klhdc7a, Acvr1c, Gcnt4, Ngef, Sstr2, Otof, Sema4a, Gnat1, Htra1, Pi4ka, Chrna3, Nlk, Kcnj9, Vip, Kcns2, Acsl6, Tspan5, Lrrc32, Evc, Fmn1, Sv2c, Rasgrf2, Sowahb, Kalrn,
Kcnc1, Tcap, Ldha, Rph3a, Myl4, Gabbr2, Lgi2, Trpc6, Lox, Ier3, Kcnip2, Aldoc, Efhd2, Vxn, Ankrd63, Kcnh7, Fam78a, Cck, Megf11, Slc16a8, Myod1, Plcxd2, Prss23, Dnhd1, Tnnc1,
Hecw2, Nppc, Daglb, Dpy19l1, Col20a1, Pou6f2, Cables2, Pcsk2, Tuba8, Cbln2, Nrn1, Ipcef1, Dgat2l6, Cpne9, Nrn1l, Ncan, Calm1, Ppp1r1b, Dhrs3, Inka2, Ctnnd1, Mtss2, Kcnh5, Nfil3, Kdr,
Mas1, Aldh1a3, Insig1, Slc38a3, Kctd6, Lrrc26, Napa, Dgkb, Snx25, Dnah1, Glra1, Tyro3, Paqr9, Rnf8, Chsy3, Nol4, Grm4, Cbs, Akap13, Bag1, Bdnf, Slitrk1, Pmp22, Ywhah, Kcnh1,
Kcnip3, Akt2, Gadd45b, Ptgis, Pkp1, Mybpc3, Baalc, Postn, Arsi, Necab3, Fdft1, Epor, Igfn1, Htt, Ppp1r1a, Atraid, Emilin1, Mchr1, Scn4b, Olfm1, Ptprt, Clec11a, Dclk1, Cxcl14, Niban3,
Ntrk3, Ano3, Chgb, Synpo, Ppp4r4, Tnn, Cckbr, Syndig1, Lemd1, Prkce, Moxd1, Pdp1, Rab6b, Neu2, Psd2, Arpp21, Yaf2, Cops7b, Slc16a6, Slit2, Mrm1, Hmgcs1, Fgf9, Plxna4, Spo11,
Ccng1, Alox12b, Crip2, Hipk4, Lamp5, Pmepa1, Il33, Vamp1, Atp1a2, Tpt1, Sema5b, Nupr1, Slc27a3, Pdzd2, Rasgef1c, Polq, Maf, Wnt10a, Hs3st2, Ctxn1, Tspyl5, Tmod1, Sun1, Rgs7, Gfra2,
Oprd1, Rflnb, Ngfr, Rims1, Ddit4l, Myo5c, Ccdc3, Lingo1, Ccbe1, Kcnb1, Zdhhc22, Gucy1a1, Sall2, Mapk4, Dmkn, Magix, Aox1, Arg2, Dgkz, Cpne5, Cavin3, Zbtb1, Sntb2, Vsig2, Prkar1b,
Chrm3, Arhgap10, Itpr1, Fat3, Cux1, Nefm, Tcf19, Mfge8, Tmem37, Zbtb46, Mxra7, Fam43b, Stac2, Gpr153, Fut2b, Syne1, Igsf9b, Cartpt, Otop2, Gldn, Habp4, Atf6, Rin1, Mmp15, Rgs20,
Etnk2, Rtn1, Serinc2, Csdc2, Tspan33, Tesc, Slco2a1, Zbtb42, Mmp17, Nat8l, Sptb, Them6, Cdk2ap1rt, Bok, Sparcl1, Pak5, Nwd1, Tmem121b, Ppp1ca, Camkk2, Cacng3, Lgi4, Tmem14a, Kcnj12, Rasa4,
Enc1, Prickle3, Tdg, Inppl1, Rasl11b, Pdzrn3, Glul, Siae, C2cd4c, Fads1, St3gal5, Qdpr, Nudt5, Dusp6, Il17ra, Brinp1, Slc7a4, Slc39a10, Gadd45a, Naprt, Slc23a3, Kif17, Sbno1, Sertm1, Mapk12,
Pde8b, Mdfic2, Egr3, Mylk3, Erbin, Ppme1, Ankrd33b, Hmgcr, Strip2, Acss2, Tpm1, Ovol2, Fam81a, Kif22, Adgrd1, Pla2g5, Aifm3, Nudt18, Clmp, Kcnab3, Cx3cl1, Camk4, Lipg, Fscn1, Timcc,
Pcdhac1, Asap1, Kcna1, Tmem97, Ryr1, Hey1, Cdkn1a, Dusp14, Slc9a5, Epha10, Ints7, Rgl1, Septin11, Pter, Atp1a1, Trim37, Ighm, Vwa5b1, Catsperz, Golm1, Proser2, Rgs8, Mei1, Kcnc3, Cep41,
Cap2, Tafa1, Ttl, Slc30a3, Desi1, Itpka, Sema3f, Khdrbs3, Acat2, Ldlr, Htr2a, Chchd2l2, Macir, Dio2, Smurf1, Sirpa, P2rx6, Dlgap2, Col15a1, Oprk1, C1ql3, Pld5, Apln, Syt12, Large1,
Ube2ql1, Rspo2, Gabrd, Afap1l1, Wwc1, Npr3, Chd4, Dusp7, Myh7, Ttll11, Map6d1, Rimbp2, Gdpd5, Anxa11, Msln, Hapln4, Sebox, Sort1, Fhl2, Scg2, Malat1, Kctd16, Slc13a5, Adra1b, Slc1a2,
Plcg1, Cd4, Scube1, Padi2, Gad1, Sema5a, Nptxr, Zbtb18, Kctd15, Alk, Sorbs2, Fermt2, Tenm4, Tbc1d8, Rgs4, Josd1, Atp2a3, Mslnl, Gpr139, Tsnax, Tmem132c, Acsl3, Tppp, Kcnj10, Adcy2,
Kcna6, Pip5k1b, Pcdhgc5, Igfbp7, Mcam, Fbxw7, Tmem74b, Crh, Cplx2, Nefl, Ptch2, Evc2, Tmem91, Lgr6, Nptx2, Pex5l, Cacna2d3, Prmt8, Hsd17b7, Glt8d2, Slc4a11
